GRM3
Homo sapiens, Harmonizome dataset LINCS L1000 CMAP CRISPR Knockout Consensus Signatures

glutamate receptor, metabotropic 3. L-glutamate is the major excitatory neurotransmitter in the central nervous system and activates both ionotropic and metabotropic glutamate receptors. Glutamatergic neurotransmission is involved in most aspects of normal brain function and can be perturbed in many neuropathologic conditions. The metabotropic glutamate receptors are a family of G protein-coupled receptors, that have been divided into 3 groups on the basis of sequence homology, putative signal transduction mechanisms, and pharmacologic properties. Group I includes GRM1 and GRM5 and these receptors have been shown to activate phospholipase C. Group II includes GRM2 and GRM3 while Group III includes GRM4, GRM6, GRM7 and GRM8. Group II and III receptors are linked to the inhibition of the cyclic AMP cascade but differ in their agonist selectivities. [provided by RefSeq, Jul 2008] (NCBI Entrez Gene Database, 2913)

Link: https://ncbi.nlm.nih.gov/gene/2913
Set type: gene perturbation
Association: gene-gene associations by differential expression of gene A following perturbation of gene B
Measurement: gene expression by L1000 assay

Increased expression (249):
CXCL14, HSPB8, MGLL, RGS5, CXCL12, RET, STK10, MCAM, NLGN4X, PLK1, L1CAM, MMP3, FBXO11, QPRT, ACKR3, SCGB2A1, OLFM1, ADGRG6, C7, CALCA, ID1, REEP1, TGFB3, NSG1, ADGRG2,
PELI1, DCHS1, CLTB, FGFR1, FABP1, ANXA6, TPBG, GPX3, PCSK1, EEF1A2, STUB1, MB, RELN, AHNAK2, TENT5A, ADCY9, IFRD2, ILK, TAC1, MKNK2, ZMYND8, CRISPLD2, MYH11, GAS1, TUBB2B,
NEFH, ITPRID2, CGA, LPCAT1, EDF1, PTPRN2, ETS2, CARD10, ESR1, PXMP2, AKAP8, PQBP1, XPO7, KCNK12, SPRY4, NOLC1, BMP6, ASS1, MAST4, CEACAM5, SORBS3, TSPAN3, SMTN, PSMD11, L1TD1,
PXDN, ADIRF, SLC39A8, OLFML3, MATN2, BMP2, NPTX2, EMP2, RPS4Y1, MSLN, FGFBP1, TFF1, SLIT2, UGT2B17, EDN3, SCAND1, SHCBP1, TIMP4, HNRNPAB, MTUS1, HARS1, SHMT1, HSPB1, PLLP, ELAC2,
TFPI2, U2AF1, RAPGEF5, FLRT3, NID1, PRDX2, FZD10, LARP1, CRABP1, HYAL1, PTHLH, GINS3, VPS28, INSR, PSMC5, INSM1, CACNA2D2, SEMA3F, ITIH5, HNRNPM, NR4A2, KAZN, SCRIB, RABEP2, SRM,
HNRNPD, UBE2G2, BGN, SPAG5, MYH10, COL9A3, SYNE2, SYBU, PGAM1, SEC14L1, SDHA, ALDOA, IRAK1, ENPEP, CALCB, CHGB, BLTP2, STOM, MAT2A, PSMA7, HSD17B2, KLF4, ATP10B, NUP93, HNRNPA2B1,
CDV3, MUC2, METRN, MFAP2, CSPG4, PROCR, PCSK1N, MT1H, CYP2B6, DDB2, CD93, ASCL1, TUFM, SGCG, AURKB, THBD, RETREG1, PFKFB3, CLIC5, NR2F6, CPT1A, FBXO2, LGALS3BP, ARHGEF40, AOPEP,
GALNT6, TIMM17B, HERPUD1, PFAS, TMT1A, KCNJ16, EDNRB, EIF4EBP1, COXFA4L2, LIG1, FCGBP, CASP10, MAGEA12, ATP5F1D, IRX5, PDGFA, AOC3, SOX17, BCHE, TSR3, CCL21, ORC6, NAV2, AEBP1, THAP11,
RRAD, EHD3, PRPF4, CYFIP2, HDAC6, TUBB4B, LMCD1, ADRM1, CFH, TFF3, ARHGEF10, TRIP13, CRYAB, TSC22D2, EPHB2, GPX2, IGFBP6, RBPMS, FEZ1, SLC20A1, ARPC5L, TMEM255A, NOS3, LRRC19, ICMT,
ZC3HAV1, ZG16, LETM1, PGF, FRZB, DMD, FLOT2, KRT20, AQP3, CHEK1, LAMB1, SMC1A, STS, NDUFB11, MT1E, LSM5, MYBL2, CPE, NEFM, KBTBD11, CYBA, KIF23, ADAMTSL3, GALNT14

Decreased expression (249):
LTF, CHI3L1, S100A8, TACSTD2, HNMT, LYN, CSRP3, GABRP, ATP6V1D, S100A9, GALNT1, IL1RN, PDGFC, GCLC, CTSH, RAMP1, KRT19, NPC2, TSC22D1, MKNK1, MMP7, GLUL, MAPK1, DEPP1, CYP1B1,
ELOVL5, GSAP, PLA2G7, COG5, SH3BGRL, CXCL8, SAT1, CPA3, MICAL2, SELENOF, GALNT3, F13A1, ALOX5, ADO, MBOAT7, RGS2, ENC1, TCEAL9, PLCB1, CXCL10, RGCC, MSMB, NUSAP1, CD69, SOD2,
CSTA, GPX1, MYBPC1, CD9, SGMS1, CD52, APOC1, CLEC5A, PAPSS1, ARL8B, CCNB1IP1, TPST2, NAMPT, SLC16A1, ORC5, EGR2, SRC, ATP11B, NCF2, TNFSF10, ZNF277, GLIPR1, CENPU, CXCL13, PDCD10,
YME1L1, TMEM14B, USP18, GJA1, IGSF6, TNFAIP8, CHI3L2, RGS10, ADAM9, CD2, XIC, WNT5A, FUCA1, H2BC12, ATP6V1E1, EVI2A, OSBPL8, RASGRP1, CNN3, TSPAN5, SRGN, EMP1, MPP1, DRC9, SLC7A11,
EFEMP1, CCL22, PDP1, RARRES1, LRIG1, H2AC6, ANPEP, PSMD10, NRGN, VAMP7, HOPX, ITGAV, KMO, HPGD, HSD11B1, AMIGO2, STEAP1, AKR1C3, APOBEC3G, IFI6, KRT17, FCER1G, VTCN1, RIN2, DOCK4,
SIRT3, LRRC17, GZMA, SERPINE2, PBXIP1, ABI1, KCNN4, SNX3, PMP22, FGR, BET1, PSEN1, CRYL1, TPSAB1, TBC1D31, LYZ, F5, PLBD1, MOSPD1, TMPRSS2, MNDA, KDELR3, TFEC, GALNT7, CCL20,
H2AC8, TMEM158, GSDME, NCAM1, LCN2, CHPT1, MITF, NMB, GMPR, ACTR3, BAG2, CD84, ZDHHC6, SOX9, CADM1, PPP3CA, RBM47, CD2AP, BCL2A1, RNF167, TLE4, DLK1, SPOCK1, PRKCB, AMDHD2,
RAD23B, EIF2AK2, HLA-DMB, PRKACB, IFI44L, REXO2, ATXN1, ANXA1, QPCT, SINHCAF, GLRX, FAM3C, IDH1, PITX3, PEA15, SLC38A6, LEF1, LY96, NPY, PSTPIP2, ALDH3A1, PTPRO, NAV3, NFE2, LAMP2,
EPHA4, ATP10D, ALDH3A2, NKX3-1, FAM117A, IL2RB, SMYD3, AQP9, NMD3, MME, COL4A5, NCOA4, KRT15, GUCY2C, RAB13, ATP2C1, STAM, SMARCA2, GALNT12, ERGIC2, RACGAP1, SFTPA2, PTPN4, SLC11A2, PLAU,
ARID5B, HERC6, NBL1, TUBB2A, S100A2, ACTN1, RPA2, NXT2, MAGEB2, DDAH1, PGD, MYRF, MYB, IGFBP5, ADPRM, SHTN1, RTP4, TUT7, SLC25A14, GZMH, LIMS1, YBX3, AQP4, CA8
